LJP009 HEPG2 24H-JNK-IN-5A-10
Homo sapiens, Enrichr library LINCS L1000 Chem Pert

Set type: genes differentially expressed after treatment with a drug or compound
Resource: https://clue.io/

Up-regulated or higher (109):
- DRAP1 (DR1 associated protein 1)
- PYGB (glycogen phosphorylase B)
- OSBPL3 (oxysterol binding protein like 3)
- RPS6KA2 (ribosomal protein S6 kinase A2)
- SERPINE1 (serpin family E member 1)
- PNMA1 (PNMA family member 1)
- EFNB2 (ephrin B2)
- RND3 (Rho family GTPase 3)
- GPRC5A (G protein-coupled receptor class C group 5 member A)
- TOMM34 (translocase of outer mitochondrial membrane 34)
- SPSB1 (splA/ryanodine receptor domain and SOCS box containing 1)
- GATA3 (GATA binding protein 3)
- ITGA5 (integrin subunit alpha 5)
- HTATIP2 (HIV-1 Tat interactive protein 2)
- F3 (coagulation factor III, tissue factor)
- RALB (RAS like proto-oncogene B)
- CCND1 (cyclin D1)
- ELK3 (ETS transcription factor ELK3)
- MAP1B (microtubule associated protein 1B)
- HOMER2 (homer scaffold protein 2)
- PLAU (plasminogen activator, urokinase)
- CXCL8 (C-X-C motif chemokine ligand 8)
- IER3 (immediate early response 3)
- LGALS1 (galectin 1)
- FILIP1L (filamin A interacting protein 1 like)
- DKK1 (dickkopf Wnt signaling pathway inhibitor 1)
- SPON2 (spondin 2)
- NOS3 (nitric oxide synthase 3)
- S100A11 (S100 calcium binding protein A11)
- EPHA2 (EPH receptor A2)
- ACTN1 (actinin alpha 1)
- VNN1 (vanin 1)
- GEM (GTP binding protein overexpressed in skeletal muscle)
- TAX1BP3 (Tax1 binding protein 3)
- LIMA1 (LIM domain and actin binding 1)
- TM4SF1 (transmembrane 4 L six family member 1)
- TUBB6 (tubulin beta 6 class V)
- COLGALT2 (collagen beta(1-O)galactosyltransferase 2)
- SQOR (sulfide quinone oxidoreductase)
- FABP4 (fatty acid binding protein 4)
- AKAP8L (A-kinase anchoring protein 8 like)
- THBS1 (thrombospondin 1)
- LAMC2 (laminin subunit gamma 2)
- ARHGAP29 (Rho GTPase activating protein 29)
- KLHL21 (kelch like family member 21)
- NCF2 (neutrophil cytosolic factor 2)
- F2R (coagulation factor II thrombin receptor)
- FLNA (filamin A)
- FCMR (Fc mu receptor)
- MMP7 (matrix metallopeptidase 7)
- RBP1 (retinol binding protein 1)
- CAPN2 (calpain 2)
- NIBAN1 (niban apoptosis regulator 1)
- SFN (stratifin)
- CCN2 (cellular communication network factor 2)
- KRT18 (keratin 18)
- CD9 (CD9 molecule)
- SNAI2 (snail family transcriptional repressor 2)
- WT1 (WT1 transcription factor)
- PSMD2 (proteasome 26S subunit ubiquitin receptor, non-ATPase 2)
- ACTN4 (actinin alpha 4)
- CCN1 (cellular communication network factor 1)
- SERPINB5 (serpin family B member 5)
- KDM6B (lysine demethylase 6B)
- LRP10 (LDL receptor related protein 10)
- CAV1 (caveolin 1)
- DNAJB2 (DnaJ heat shock protein family (Hsp40) member B2)
- SOX4 (SRY-box transcription factor 4)
- SAT1 (spermidine/spermine N1-acetyltransferase 1)
- AREG (amphiregulin)
- TENT5A (terminal nucleotidyltransferase 5A)
- DBN1 (drebrin 1)
- ITGA6 (integrin subunit alpha 6)
- RNF24 (ring finger protein 24)
- CLEC2B (C-type lectin domain family 2 member B)
- RHOC (ras homolog family member C)
- FHL2 (four and a half LIM domains 2)
- FLRT3 (fibronectin leucine rich transmembrane protein 3)
- DLC1 (DLC1 Rho GTPase activating protein)
- TGFBR2 (transforming growth factor beta receptor 2)
- ALDH1A3 (aldehyde dehydrogenase 1 family member A3)
- NT5E (5'-nucleotidase ecto)
- EGR1 (early growth response 1)
- SRPX (sushi repeat containing protein X-linked)
- COL1A1 (collagen type I alpha 1 chain)
- FOSL1 (FOS like 1, AP-1 transcription factor subunit)
- PALLD (palladin, cytoskeletal associated protein)
- MARCKSL1 (MARCKS like 1)
- VCL (vinculin)
- F2RL1 (F2R like trypsin receptor 1)
- GRB10 (growth factor receptor bound protein 10)
- POSTN (periostin)
- ADAM9 (ADAM metallopeptidase domain 9)
- MAPKAPK2 (MAPK activated protein kinase 2)
- TNFRSF12A (TNF receptor superfamily member 12A)
- IFI27 (interferon alpha inducible protein 27)
- PHLDA2 (pleckstrin homology like domain family A member 2)
- SMTN (smoothelin)
- MVP (major vault protein)
- ANXA3 (annexin A3)
- CLTB (clathrin light chain B)
- PHLDA1 (pleckstrin homology like domain family A member 1)
- ACOT9 (acyl-CoA thioesterase 9)
- ATP1A1 (ATPase Na+/K+ transporting subunit alpha 1)
- CRISPLD2 (cysteine rich secretory protein LCCL domain containing 2)
- TIMP1 (TIMP metallopeptidase inhibitor 1)
- MGP (matrix Gla protein)
- MEIS1 (Meis homeobox 1)
- ISG20 (interferon stimulated exonuclease gene 20)

Down-regulated or lower (94):
ABCB6, ACTR2, AKR1B10, AKR7A2, ALDH1A1, APOC1, ARG1, B3GNT1, BHLHE41, CBS, CCDC47, CCN3, CCNA2, CCNE1, CDC6, CDK1, CEBPA, CHEK2, CMAHP, COBLL1, CPS1, CSTA, DAPK1, ENPP2, EPHX1,
ERBB3, FABP7, FADS1, FAM107A, FGFR3, GALNT3, GLUL, GOLT1B, HADH, HILPDA, HMGA2, HMGCS1, HMOX1, HSPA2, IL1R1, INPP5A, KANK1, KCNJ2, KIF11, KIF18B, LGR4, LGR5, LONP2, LTF, MAD2L1,
MARCHF6, MCAM, MCM5, MPC2, MPZL2, MSH6, MTARC1, MUC16, MYCL, NID2, NOTCH3, PACSIN3, PAPSS2, PBK, PGM1, PLPP3, RAD1, RBFOX1, RNASE4, RRM2, S100A7, SCD, SGMS1, SIK1, SKP2,
SLC16A6, SLC1A3, SLC27A2, SLC2A10, SLC4A4, SORBS3, SPP1, TF, TKT, TMEM243, TMEM267, TOP2A, TSPAN7, UBE2C, UGDH, VCAM1, WNT5A, XBP1, ZNF331
